Organism: Homo sapiens
Source: Harmonizome dataset DeepCoverMOA Drug Mechanisms of Action
Set type: drug perturbation
Association: gene-small molecule associations by differential expression of gene following small molecule perturbation
Measurement: protein expression by mass spectrometry

High expression (100):
ANGPTL4, ACAA2, CPT1A, SLC25A20, POLH, PLIN2, TINAGL1, SLC3A2, KMT2C, WDFY2, PRELID3B, KLF10, EED, NOS3, IL17RB, AUNIP, HDIP1, DCLRE1C, KLF4, SEMA7A, ZNF436, CAT, ZUP1, PES1, CHST3,
PACRGL, TRIM16, CRIM1, CENATAC, LPCAT3, ZMAT5, KIF1B, PLEKHG1, SLC19A2, MYBPC1, ETFDH, ECH1, HERPUD1, PUM2, TAF11, CCDC88A, SNX10, ATP6V1F, ARL6IP6, TENT5A, TMCO6, FAN1, RASGRP2, ABCF1, TICAM1,
ZNF557, MYH15, IGF1R, VSIG10, TOX2, FBXO31, RPL26, ZNF724, ID1, SYTL3, PPARGC1B, NECTIN3, PMS1, PROSER3, NAV3, IFRD1, KIAA0586, NECTIN2, RPL36AL, PPTC7, ZNF200, PRELID1, GON7, ZNF669, ATMIN,
CCDC82, SOCS2, RSL24D1, AP4S1, CCDC57, EMC10, PET100, TAF4B, B4GALNT1, ZNF511, CHTOP, FEM1C, SIMC1, ADGRE2, FTSJ1, RHOBTB3, ZNF888, FAM171A1, ZNF692, CHAC1, BAG4, FANCL, KRIT1, ABCC10, CNTLN

Low expression (99):
NOVA1, ARG2, ZNF711, ARMC7, EPDR1, IFIT1, SCNN1A, TGFB1I1, FBXL2, NR4A2, CMTM4, SVBP, GRID1, AXIN2, PRKCH, ALDH1A1, HECA, RNF181, IRF9, SAMD12, PSMC1, MT-ND5, TMEM179B, ITGB1, B2M,
RNF8, KANK3, PALB2, LRIG2, EPN3, DAP, XBP1, AASS, ARHGEF4, NDRG1, GALT, GLRX, CBX7, DHRS2, TMEM222, DNAH1, PLEKHA3, QTMAN, ENO1, PPP1R15A, SOD1, DHRS13, TPM1, FAM117A, CIB1,
SET, TMEM63A, DYNLT3, LMBRD1, ERCC8, DLG1, TSPYL2, TNNC2, HECW1, TOMM40L, TMCO4, SGSM1, ALG6, SLC25A29, AGFG2, TNNI3K, TMEM263, LAMA3, MIS12, TTLL7, NTAN1, FGFBP1, RCAN1, BICRA, DCHS1,
PIK3CD, HSPA1L, JRKL, SAXO6, GMPR, AFG1L, ABAT, CYB5A, LYPLA2, PRDM4, SLC25A46, PLEKHF2, TSPAN31, SLC16A6, LDHD, ERBB4, ABLIM2, DNAJC30, TPM4, CD40, NEBL, KHK, MIMS2, DUS4L

Set: L-165041
Link: https://pubchem.ncbi.nlm.nih.gov/compound/6603901
